Organism: Homo sapiens
Source: Enrichr library RNAseq Automatic GEO Signatures Human
Set type: genes differentially expressed between conditions of a GEO RNA-seq study

Up-regulated or higher (250):
C6orf141, ERF, CTD-3214H19.4, ADRM1, HSPB1, ZBTB7B, ANKRD13D, PTMS, NOP10, HAS3, SORD2P, RNF19B, TSSC4, SH3BGRL3, PIAS4, H2BC21, CC2D1B, ESRRA, UBE2S, TRIAP1, H2BC9, H1-10, LRWD1, C19orf53, S100A13,
ATG101, PSTPIP2, MAF1, LAMTOR2, ISCU, BCAP31, ZNF513, MAPKAPK2, PHPT1, JUN, RPS19, LSM1, MLF2, RAB5C, CDKN1A, UBTD1, BAMBI, H2AC19, ATP6V0E1, SARS1, CDC20, RP1-34B20.21, H2BC12, KLC2, CCM2,
GET3, RNF25, KLF16, AP1S1, AC145212.2, XAGE1B, DOHH, TIGAR, POLH, H4C9, CDC34, MAP7D1, SHC2, HABP4, PGAM5, RNF10, ABHD6, UBE2J2, AEN, HLA-DRB8, TARBP2, BACC1, S100A6, H2BC12L, GUK1,
BBC3, PPP1R37, NOTCH1, ZNF706, SIGIRR, DNAI3, RHOC, PDLIM7, H2BC11, RNF5, GNG5, ID3, CYFIP2, PRKX, MRPL38, RBM38, RPP38, PPP4R3A, FXR2, SLC25A29, MDM2, RPS27L, BAK1, NECTIN4, IFIT1,
H2BC8, H2BC5, FAM50A, BEX1, BEX2, AKIRIN2, ELSPBP1, SLC52A2, PPAN, H1-2, BLOC1S2, CLASRP, CDIP1, DCUN1D5, RBM42, MICOS13, NAB2, H2BC18, EGLN2, CSRNP2, ACER2, SLX9, WDR1, SLC52A1, TRAF4,
ZBTB7A, SLC7A5P2, ANXA3, SCAF1, CYSRT1, SH3TC1, PTP4A1, EIF1, ISYNA1, DNAJB2, BATF3, GADD45A, TNFRSF10B, FBXW7, MAP3K10, AURKAIP1, ACADVL, H2AC11, GASK1B, ZNF280A, PPP1R3F, SEC61B, CDR2L, BRI3, FLNC,
GNG11, FIBCD1, NUDT14, NDUFAF8, PHLDA3, SRXN1, SMARCB1, UTS2, ANXA1, IER5L, PPP1R12C, SPATA2L, SESN2, FUOM, GIPC1, SMOX, ANKRD11, PWWP2B, FDXR, ZNF316, ANGPT4, PIDD1, CYP4F3, RAB5IF, ENOX1,
SCRIB, SPSB2, SLC6A8, GPX4, PIK3R3, AP3D1, GRHL3, RRAGC, LMNA, ATP6V1E1, RUNDC3A, SMTN, PAK4, BAX, DHRSX, ITPK1, H2BC7, MICOS10, RPL22L1, MAP2K3, CPSF4, SLC27A4, ABCG4, LAMTOR4, CYSTM1,
ZNF593, S100A2, SH2B3, TOLLIP, RPL36AL, H3C10, PGAP6, H4C8, RP1-34B20.4, ZNF408, TMEM250, YWHAH, VPS18, DNAJB6, H4C15, FBXO22, NELL2, MICALL2, DNAJB5, NIBAN2, CCNA1, TRAPPC3, H3-3B, SESN1, HMG20B,
OR2B6, ZNF746, XAGE1A, ITPKC, AMZ2, THAP4, ZNF385A, STK11, FADD, TLR9, ATP6V0B, A4GALT, ARHGDIA, SELENOW, TXN, TOR1A, TNFRSF12A, ZNRD2, H2BC15, IER5, MAP4K4, MDFI, CHMP4B, TP53INP1, H2AC13

Down-regulated or lower (250):
RMI1, SHPRH, MAP2K6, TNNT2, ITGA1, SPIN4, PLOD2, WDR76, RP11-216L13.17, TNN, FAM234B, HPGD, CSTF2T, L2HGDH, TGFBR3, DPY19L3, EMP2, FOXP1, CSPG5, CFAP44, NID1, ZNF367, JPH2, NPAT, ZNF117,
MMP2, PCDHGA6, FKTN, MAN2A1, NFIA, TUT4, MTAP, MYCBP2, SEC24D, WEE1, E2F7, GFPT1, TRIM2, MCM2, CCDC102B, TIPARP, MYB, GPR176, CASP2, FBXO25, SMARCAD1, ZNF836, MTUS2, DENND4A, NIPSNAP3B,
COL1A1, RAD51AP2, ACSM2B, USP32P1, ABAT, GLT8D2, DDR2, LRIG1, ZNF799, ANKRD18DP, ZBTB14, PAQR8, PSD3, SLC10A7, PHF6, RBFOX2, ERV3-1, CTAGE7P, LDLRAD4, LMLN, FAN1, TNS2, TOPBP1, ZNF224, BMPR2,
NHLRC3, NREP, GLI2, SERTM1, LIN54, ARPIN, SLC25A40, HOXB3, PXK, DISC1, DENND11, MGAT4A, SENP1, SLC46A1, NIN, DDAH1, CREBZF, SH3D19, FBXO21, ATRN, DDX17, MCM4, MRAP2, TTC3, STRN,
ZNF236, STARD4, BLOC1S5-TXNDC5, ATP11C, SKP2, B4GALT5, HTR7P1, SYNPO, CDON, SPAG6, COL27A1, HFM1, USP37, GANC, PLCXD1, UGGT1, TXLNGY, FNDC3A, MAOA, LRP1B, DIP2B, ARL2BP, EXTL2, NYNRIN, CYP1B1,
STK4, ARB2A, MRC2, FLVCR1, CBX5, CASP8AP2, SF3B3, FBLN7, UBE4B, PCYOX1L, ZNF776, RBMS1, GPR135, KIF26A, OPHN1, NF1, LGI2, NUP43, OPN3, TRABD2A, ZNF827, PAPSS2, CD109, FGD6, CYP2W1,
PDGFRB, EIF4EBP2, SLC6A17, ABRAXAS1, CPD, ZNF519, DKK3, GRIN2D, RUNX1T1, PTCH1, RBP7, ZNF264, B4GALNT2, E2F8, DBH, ZNF37BP, SLC9A6, TMTC3, CYBRD1, GTF2H2, ZNF670, CTDSPL, LRIG3, SCN7A, HSPG2,
MMS22L, FAM163B, ENOSF1, POGLUT3, ZNF566, ATXN7L3B, PIANP, TMX2-CTNND1, BRWD3, PCOLCE, CCNE2, ZBED6, MYMK, GADL1, RSPH10B, MAGED1, SMC5, RSKR, ASAH2, DMXL2, PKNOX2, LNPEP, SEPTIN11, FMNL3, PITPNB,
MRE11, ZNF660, NTNG2, OTX1, DNAJC19P9, BMF, AKAP11, TSPAN2, TUBB, PCDHGB6, FBP1, RNF152, HBG2, PMEL, ALG9, FBLN1, LEAP2, PNISR, RBL1, ZNF587, ZNF891, LGR5, NOTCH3, MCM5, GRK3,
NCOA2, COL1A2, MICAL2, STX17, INSYN2B, ZNF395, UBE4A, TCTN2, RBBP4, DNAJC22, PIK3R1, SRSF10, DKK2, ABLIM1, SCAI, SMARCC2, DTL, RP1-152L7.5, DSN1, ARSK, MSH6, HBB, HELLS, GPD2, AMPH

Gene set: Evaluation Eribulin Irinotecan Pediatric GSE146687 2
Study: GSE146687
